Lipoic acid_AsPC-1
Homo sapiens, Harmonizome dataset Tahoe Therapeutics Tahoe 100M Perturbation Atlas

Lipoic acid perturbation in AsPC-1 cell line (Tahoe Therapeutics)

Set type: drug perturbation
Association: gene-drug perturbation associations by differential expression of gene following drug perturbation
Measurement: gene expression by RNA-seq

Increased expression (100):
EGFR, MAP4K4, BAIAP2L1, HSP90B1, HIVEP2, FMNL2, EFNA5, APBB2, ASAP1, ASAP2, HERC4, CHST11, SAMD4A, MCL1, TRIO, INTS6, PPARD, TGM2, SMAD3, HMGA2, POTEF, RALGPS2, ERBIN, ATP2B4, FNDC3B,
GRB10, SEMA3C, PIP4K2A, MBOAT2, NRIP1, MICAL2, BMP6, NDRG1, CLMP, ANKRD11, LHFPL2, PLEC, MAP3K20, HDAC9, APLP2, YAP1, EXT1, ABTB2, GREB1L, UBE2E2, PDLIM5, MSN, GBE1, RUNX1, TRRAP,
MPRIP, MBNL1, CD44, KMT2E, PTPN12, MOSMO, USP53, ATP2B1, PPFIBP1, NCOR2, ABTB3, SMURF1, SIPA1L1, GLS2, OGT, THSD4, VTI1A, OGDH, IMMP2L, VEGFA, SETX, ATXN1, COPA, AGAP1, PCBP2,
SEPTIN9, N4BP2L2, TANC2, ANO6, CMIP, ZMIZ1, RBM39, PCSK5, FTL, MGAT5, TEAD1, AHRR, RASAL2, TTC3, PTK2, DIP2B, PAG1, NR3C1, JARID2, RAPGEF2, EXOC6B, CAPRIN2, PSD3, SPTAN1, SVIL

Decreased expression (100):
- LAMB3 (laminin subunit beta 3)
- ARPC1B (actin related protein 2/3 complex subunit 1B)
- TMSB10 (thymosin beta 10)
- CD55 (CD55 molecule (Cromer blood group))
- TPT1 (tumor protein, translationally-controlled 1)
- AKAP12 (A-kinase anchoring protein 12)
- LMO7 (LIM domain 7)
- ITGA2 (integrin subunit alpha 2)
- ARPC1A (actin related protein 2/3 complex subunit 1A)
- GAPDH (glyceraldehyde-3-phosphate dehydrogenase)
- PGK1 (phosphoglycerate kinase 1)
- S100A10 (S100 calcium binding protein A10)
- ARL6IP1 (ARL6 interacting reticulophagy regulator 1)
- YWHAZ (tyrosine 3-monooxygenase/tryptophan 5-monooxygenase activation protein zeta)
- TM4SF1 (transmembrane 4 L six family member 1)
- DSG2 (desmoglein 2)
- SACK1A (scaffolding CK1 anchoring protein A)
- ARPC2 (actin related protein 2/3 complex subunit 2)
- VIM (vimentin)
- UBC (ubiquitin C)
- LOC112694756 (uncharaterized LOC112694756)
- RPL12 (ribosomal protein L12)
- S100A6 (S100 calcium binding protein A6)
- CD59 (CD59 molecule (CD59 blood group))
- RAD21 (RAD21 cohesin complex component)
- VCAN (versican)
- DHRS9 (dehydrogenase/reductase 9)
- EZR (ezrin)
- KLF6 (KLF transcription factor 6)
- B2M (beta-2-microglobulin)
- BZW1 (basic leucine zipper and W2 domains 1)
- EMP1 (epithelial membrane protein 1)
- PTPRR (protein tyrosine phosphatase receptor type R)
- TXNRD1 (thioredoxin reductase 1)
- CD2AP (CD2 associated protein)
- LY6E (lymphocyte antigen 6 family member E)
- CALM2 (calmodulin 2)
- S100A4 (S100 calcium binding protein A4)
- KLK10 (kallikrein related peptidase 10)
- RPL34 (ribosomal protein L34)
- RIOK3 (RIO kinase 3)
- F3 (coagulation factor III, tissue factor)
- MYL12B (myosin light chain 12B)
- RPS24 (ribosomal protein S24)
- SDC4 (syndecan 4)
- PLAUR (plasminogen activator, urokinase receptor)
- GOLGA4 (golgin A4)
- FAM107B (family with sequence similarity 107 member B)
- PTMA (prothymosin alpha)
- ITGB1 (integrin subunit beta 1)
- RPL26 (ribosomal protein L26)
- ERO1A (endoplasmic reticulum oxidoreductase 1 alpha)
- GPRC5A (G protein-coupled receptor class C group 5 member A)
- RPS21 (ribosomal protein S21)
- GNAS (GNAS complex locus)
- CAP1 (cyclase associated actin cytoskeleton regulatory protein 1)
- BNIP3L (BCL2 interacting protein 3 like)
- PRSS3 (serine protease 3)
- KDM3A (lysine demethylase 3A)
- CALU (calumenin)
- EPCAM (epithelial cell adhesion molecule)
- PERP (p53 apoptosis effector related to PMP22)
- ERRFI1 (ERBB receptor feedback inhibitor 1)
- TMSB4X (thymosin beta 4 X-linked)
- KRT18 (keratin 18)
- RPL30 (ribosomal protein L30)
- EIF1 (eukaryotic translation initiation factor 1)
- FTH1 (ferritin heavy chain 1)
- PABPC1 (poly(A) binding protein cytoplasmic 1)
- SREK1IP1 (SREK1 interacting protein 1)
- RAB11FIP1 (RAB11 family interacting protein 1)
- RPLP0 (ribosomal protein lateral stalk subunit P0)
- AHNAK (AHNAK nucleoprotein)
- HLA-E (major histocompatibility complex, class I, E)
- TPM4 (tropomyosin 4)
- SP100 (SP100 nuclear body protein)
- STAT1 (signal transducer and activator of transcription 1)
- UBE2B (ubiquitin conjugating enzyme E2 B)
- SEMA4B (semaphorin 4B)
- TMEM263 (transmembrane protein 263)
- KCNK1 (potassium two pore domain channel subfamily K member 1)
- SQSTM1 (sequestosome 1)
- RPL36A (ribosomal protein L36a)
- ITPRID2 (ITPR interacting domain containing 2)
- RSL1D1 (ribosomal L1 domain containing 1)
- IQGAP1 (IQ motif containing GTPase activating protein 1)
- TAX1BP1 (Tax1 binding protein 1)
- S100A11 (S100 calcium binding protein A11)
- MUC17 (mucin 17, cell surface associated)
- RHPN2 (rhophilin Rho GTPase binding protein 2)
- FLNB (filamin B)
- CD63 (CD63 molecule)
- RPL8 (ribosomal protein L8)
- SMNDC1 (survival motor neuron domain containing 1)
- NT5C3A (5'-nucleotidase, cytosolic IIIA)
- RABGEF1 (RAB guanine nucleotide exchange factor 1)
- DSC3 (desmocollin 3)
- PJA2 (praja ring finger ubiquitin ligase 2)
- AFF4 (ALF transcription elongation factor 4)
- FERMT1 (FERM domain containing kindlin 1)
